# MCF7 G007-LK 100NM 24H

Organism: Homo sapiens
Source: Enrichr library Sciplex Drug Perturbation Signatures 2025
Set type: genes differentially expressed after treatment with a drug or compound
Resource: https://jaspar.elixir.no/

Up-regulated or higher (500):
APPBP2, STRN3, OTUB1, RPS12, TMCC1, BCL9L, GPATCH2L, URGCP, PTPN1, NOL10, SLCO3A1, HSP90AB1, CYBA, FAR1, MRPS18B, SUSD6, HS3ST3A1, MYL6, TUBB4B, FBXL20, LLGL2, KDM5B, YARS1, SLC2A13, YWHAB,
CDK12, RNF130, ARID2, UBE2D2, MRPL13, DENND4A, SQSTM1, ZKSCAN1, COPS3, PARD6B, PSMA5, RPS7, QKI, PARD3, SEZ6L2, DNAH14, RSL24D1, RABEP1, PHF12, LOC112694756, CEP120, NEK8, EXOC4, MYO1E, RPS15,
ATP2C1, CDC123, RXRA, FTSJ3, KPNA6, DAND5, CTNNA3, SF3B3, EIF3H, UBE2R2, CPNE3, CNTLN, PPDPF, TAF15, SPPL2A, RPL27, SND1, ANKFY1, SLC25A5, MIA2, RPS27, EPB41, UBE2H, SHISA9, GTF3C5,
LMNB2, MDGA2, RGS6, ABR, ARSD, PSD3, KHDC4, NFATC2IP, KAZN, WWOX, CLDN4, NECAB1, OCIAD1, PRKCH, ACTR2, TRIM37, ATP2B4, RUNX1, PATJ, POLE, UNK, RPN2, SLC39A11, RPL18, CPT1A,
METTL8, EIF3G, GNPDA1, TOM1L2, UBE2G2, RPL28, DCAF5, RPL37, IGFBP5, ZNF236, RNF115, PPFIA1, RPS25, TXN2, FXYD3, ST8SIA4, CERS6, BTBD7, SRPK2, XXYLT1, HDGF, NOXA1, SESTD1, RBX1, ATXN1,
NUCKS1, NUSAP1, ENSA, RPL23, TRPM4, LRRFIP1, DHX15, OGA, TEX264, MCC, KAT6B, POLK, CCM2, LDLRAD4, SELENOI, BCAS3, BTBD1, CLDN3, POLR1B, ZNF83, RPS5, DSCAM, BTAF1, SNX27, GRINA,
MAVS, MALRD1, SMIM14, XRN2, RAD9A, CD9, BCAS1, MUSK, CANX, BMAL2, CNOT1, TM7SF2, ITGB4, SLC24A3, PRDX1, OSBPL8, RPL3, ACIN1, RPL31, SSR4, PDIA6, MYO5C, EEF1D, SLC25A25, RPL19,
CNOT9, CLU, SAMD8, PCSK6, GAPVD1, RELA, RPL7L1, DNM2, RAP1B, PSMB5, DIP2B, XRCC5, SLC25A2, AFF1, LMNA, KPNA3, HLCS, SDK1, R3HDM2, UBR4, CWF19L1, DPM1, YPEL2, ELF3, TIAM1,
MAP3K13, SNX5, PIGT, MGLL, TACSTD2, MORF4L2, RPL6, COX6C, WDR26, TENT2, LRMDA, HARS1, CLTC, RPL39, RPS27A, CTSD, MBD5, HIPK1, STAT2, MEA1, ILF3, BRIP1, NCKAP5, LCOR, CDC27,
ERV3-1, WAC, SLC25A13, RPS29, TP53, SBF2, EEF1A2, RERE, TEX2, CALCR, UBXN4, PSMA4, RSL1D1, UBL4A, MIER1, MYO9A, HEATR6, P4HB, CD2AP, RERG, KANSL1, DDX51, CSDE1, NAP1L4, UFC1,
FLAD1, RPS9, NPDC1, CCSER2, RPLP1, CSTPP1, H3-3B, RBFOX2, TLK1, FNBP1, PTPN12, RPL32, ABHD18, SIL1, KHDRBS1, RPS17, MGST1, THRAP3, ARRDC1, MLLT3, PUM3, MCM4, STYXL1, CCDC7, HSPA8,
MFHAS1, UGDH, LTBR, RPL30, PHC3, ZNF609, ICA1, OTUD7B, TPI1, KIF5B, RPLP2, EDF1, ENO1, SATB2, CDK7, BZW2, SMARCA4, PDSS2, PPP1R12A, LRP5, TMSB10, KIAA0232, CDC42BPA, RAB10, RPL29,
CD24, KDM4C, DDRGK1, RPS18, VAPA, CHTOP, TFF3, PIGU, ZBTB35, INTS11, ERC2, OPHN1, ZCCHC7, PTGES3, PTTG1IP, BRD10, SLC9A2, ST14, BEX3, NONO, RPL7A, CENPB, ARFGEF2, LMBR1, SH3YL1,
CAPNS1, CST3, RHOC, SYNGR2, ITPA, NVL, KRT19, HSP90B1, WDR53, HHAT, NCKAP1, EPB41L5, DOCK8, NQO1, SLC27A3, KRT8, RPL15, ENOSF1, COMMD1, HDAC3, POLE2, TIMELESS, OSGEP, VSIG10, COX5B,
ZBTB4, MYO9B, ANXA2, ACTG1, NEMF, XBP1, YY1, CRK, OXSR1, ELP2, EPHA4, RAD23B, ATP5F1E, ARPP19, HSPB1, TPM4, WNK1, RAB35, PDE8A, NCAPH, RPS21, ARSG, RPS14, FUT8, PHB1,
LSR, CLSTN1, LY6E, TRAM1, SLC1A1, EEF2, JAK1, PRKAR2A, RPS3, USP22, PPP4C, NFE2L1, AFTPH, RPL35A, MAP3K20, KANTR, VPS72, BAZ1A, MACROD2, DSTN, PJA2, AGR3, SSH2, UBC, USP15,
GABPB2, RPS6KB1, CDC14A, CNNM2, PCMTD1, METAP2, UBE2E2, TTC17, GCH1, PKM, TSLIG1, VIPAS39, ORC5, ZBTB1, RRP12, PRXL2A, LTAP1, PTPRA, PHACTR2, MTCL2, RACK1, ZNF652, SYAP1, ARIH1, TXNIP,
DNAJA1, ATXN7, MCL1, MGP, HADHA, STX8, MARCHF6, CHMP1A, EIF3I, PRKRIP1, TM9SF2, AIG1, EWSR1, LGALS3, ZMYND8, RILPL1, ARMC9, MCM10, ATG7, RPL37A, TSC2, HRNR, SCAPER, PHLPP1, GAPDH,
WDPCP, ARHGAP5, WDR6, ZNF710, CBFA2T2, SGMS1, RPS13, DCDC2, CALU, NFE2L2, ANKRD11, RPL23A, KRT81, GPRC5A, RPL12, CLTB, YWHAE, SEPTIN9, FGF13, RPS26, OTUD5, ARHGEF12, WBP1L, THSD4, SERPINE1,
SRFBP1, G3BP1, TMEM131, ANAPC5, SPINT2, FBXO34, RORA, CD151, TMEM248, PPM1G, RPS28, UQCRH, CXXC5, ANKS1A, PRKCA, RPS16, NPEPPS, POLR3A, GSN, MYH9, MTG2, LOC102724023, CCNI, RPL11, DYNC2I1

Down-regulated or lower (498):
ABCA12, ABCA5, ABCC1, ABCC3, ABL1, ACACA, ACSL3, ACTN1, ACTN4, ADAMTS19, ADAR, ADAT1, ADCY9, ADGRG6, ADIPOR2, AGAP1, AGO2, AGO3, AKAP13, AKAP9, AMBRA1, AMMECR1, ANK3, ANKIB1, ANKRD17,
ANKRD26, ANKRD36C, ANKRD50, ANKS1B, AP1S3, APBB2, AREG, ARHGAP35, ARID4B, ARL6IP1, ARPC2, ASCC3, ASPM, ASTN2, ATF5, ATF7IP2, ATG10, ATP11A, ATP13A3, ATP6V0E1, ATXN2, B4GALT1, BAZ1B, BCAS4, BCL2,
BCLAF1, BDP1, BLTP1, BMP7, BOD1L1, BPTF, CA12, CADM1, CADPS2, CBX5, CCAR1, CCDC170, CCDC47, CCDC57, CCDC6, CCND1, CDC42BPB, CDK19, CDK5RAP2, CDK6, CDR2, CELSR1, CELSR2, CENPK, CEP350,
CFDP1, CHD6, CIP2A, CKAP5, CLASP1, CLPTM1, CLTA, CMC2, CMTM4, CNKSR3, COG5, COG8, COMMD10, COX15, CREB1, CRKL, CRYBG1, CTBP2, CTNND2, CYB561, CYFIP1, CYRIB, DAAM1, DCAF1, DCP2,
DDX46, DENND1B, DGKH, DGUOK, DHX32, DHX9, DICER1, DLG1, DNAJC22, DNM1, DNMT1, DSG2, DSPP, DST, DTNA, DTNB, DYNC1H1, DYNC1LI2, DYRK1A, EEA1, EEIG2, EFCAB14, EGR1, EIF2AK2, EIF3A,
EIF3D, EIF4G1, EIF4G3, ELOF1, ELOVL2, ELOVL6, EMP2, EPS15L1, ERBB4, ERMP1, ESCO1, ESR1, ESRP1, ETFA, EVI5, EXOC6B, EXT1, FAF1, FAM222B, FASN, FBXL17, FBXW2, FCHSD2, FHIP1A, FIGN,
FKBP3, FNDC3A, FOXA1, FOXJ3, FOXO1, FOXO3, FOXP1, FYCO1, FZD6, FZR1, GATA3, GCN1, GFRA1, GID8, GIGYF2, GLCCI1, GLG1, GLRA3, GNAQ, GNAS, GNGT1, GOLGA8B, GOLGB1, GPBP1, GPC6,
GPR107, GREB1, GRHL2, GSE1, GSK3B, GTF2IRD1, GTF3C1, H4C3, HACD2, HAGH, HCFC1, HDHD3, HELZ2, HIP1, HM13, HMCN1, HMGB1, HMOX2, HNRNPA2B1, HNRNPUL1, HPS1, HSP90AA1, ICE2, IDI1, IFI27,
IFI6, IFITM3, IGF1R, IGSF3, IL10RB, INPP4B, INTS2, INTS6, IREB2, ISG15, ITCH, ITGB5, IVD, KCNK6, KCTD3, KIDINS220, KIF2A, KMT2C, KPNA2, KRT18, KTN1, KYNU, LARGE1, LMTK2, LPCAT1,
LRBA, LRCH3, LRIF1, LRIG2, LRP1B, LSM5, LUC7L, MAGI3, MAML3, MAP3K1, MAPKAP1, MAST4, MCCC2, MCPH1, MCU, MDM2, MED13L, MGAT4A, MGMT, MIA3, MINK1, MKI67, MLLT10, MLXIP, MOB1A,
MPHOSPH8, MPP2, MRE11, MREG, MSH2, MTA3, MTR, MTUS1, MYBL1, MYH14, MYO1B, MYOF, NAA10, NAA15, NAALADL2, NBAS, NCAM2, NCOA3, NCS1, NDUFS5, NF1, NHSL1, NIBAN2, NLK, NMD3,
NOTCH3, NRCAM, NRG3, NSD2, NUP107, NUP214, OLA1, ORAI2, OSBPL10, PAFAH1B1, PAIP2, PAPOLA, PAPSS1, PARD3B, PARP14, PAWR, PBX1, PBX3, PCBP3, PCNT, PCNX4, PDE7A, PHF21A, PICALM, PIGM,
PIK3C2A, PIKFYVE, PIP4K2A, PITPNC1, PLCB1, PLEKHA5, PLEKHA6, PLK2, PLXNA4, PMEPA1, PNPT1, POM121C, POU2F1, PPCDC, PPIG, PPM1D, PPM1E, PPP1R12B, PPP1R13B, PPP2R5C, PPP2R5E, PRICKLE2, PRKDC, PRLR, PROC,
PRP4K, PRR11, PRRC2B, PRRC2C, PSEN1, PTBP2, PTMS, PTPN13, PTPN4, PTPRK, PUM1, RAB11FIP1, RAB28, RAB31, RAB3GAP2, RABGAP1, RALA, RANBP17, RBBP6, RBL2, RBM15, RC3H1, RCC1L, RCOR1, REPS1,
REST, RFWD3, RFX7, RNF150, RNF216, RNF24, ROCK2, RPH3AL, RPS19, RPS6, RPS6KA5, RREB1, RSF1, RSU1, RTN3, RTN4, RTN4RL1, RYK, S100A10, S100A13, SASH1, SCD, SCRN1, SEC24B, SENP5,
SENP6, SENP7, SEPTIN6, SERPINA2, SETD2, SETX, SFMBT2, SFXN1, SFXN5, SGCG, SIK3, SIPA1L1, SIPA1L3, SKIC3, SLC1A5, SLC38A1, SLC38A2, SLC39A6, SLC6A14, SLC6A4, SLC7A2, SLC8B1, SMURF1, SMYD3, SNTB2,
SNX13, SON, SOX4, SPINT1, SPNS1, SPOP, SPRED2, SPTSSB, SRGAP1, SRRM2, SSBP3, SSR1, STAG2, STAT1, STOM, STX6, SUCO, SUMF1, SYBU, SYNE2, SYT1, SYT10, SZRD1, TAF1, TAF3,
TAF4, TAGLN2, TANC2, TBC1D5, TBC1D9, TBL1XR1, TCF25, TCF7L2, TEAD1, TENT5A, TERF1, TES, TET2, TGFB2, THADA, TLK2, TM9SF3, TMED9, TMEM209, TMEM245, TMEM64, TMEM65, TMX4, TNRC18, TOB2,
TOP1, TOP2A, TOP6BL, TPT1, TRA2A, TRAPPC12, TRIM25, TRIM28, TRIM33, TRIM56, TRIP12, TRPS1, TSG101, TTC28, TTL, TUBGCP5, UBB, UBE2N, UBR3, UIMC1, UPF2, USP32, USP34, USP37, USP7,
VAPB, VMP1, VPS13B, VTI1A, VWA8, WASF2, WHRN, XPO5, XPR1, YLPM1, YWHAZ, ZC3H13, ZC3H18, ZFR, ZNF124, ZNF148, ZNF292, ZNF566, ZNF703, ZNRF1, ZSWIM5, ZSWIM6, ZZEF1
